Set: 24hr isoniazid
Species: Rattus norvegicus
Database: Enrichr library TG GATES 2020
Set type: genes differentially expressed in rat or human cells and tissues after a compound
Resource: https://toxico.nibiohn.go.jp/english/

Genes (2052):
Stat1, Pter, Supt20h, Anpep, Poglut3, C1S1, Il10ra, Acss2, Rnf4, Vldlr, Pmp22, Mak16, Rfc2, Slc25a15, Adamts7, Nol11, Naxd, Stbd1, Erlin1, Dnajb9, Ripply1, Pdlim1, Ccdc125, Got1, Snx7,
Hcst, Mmachc, Cdkn3, Smagp, Ciao2b, Cyp1a1, Syne1, Ercc6, Bloc1s4, Glyctk, Ube4b, Cmya5, Syncrip, Ppp4r2, Gpr155, Slc16a10, Golm1, Prmt3, Hsd11b2, LOC102554630, Acat2, Ube2t, Klf9, Eif3m, Nop14,
Dock6, Slc25a48, Gadd45a, Tspo, Abhd8, Otud1, Atosa, Shld2, Gga2, Lrrc47, Ak4, Dpy19l3, Pla2g15, Mga, Ppt1, Aimp2, Iyd, Casp8, Stac3, Mef2d, Polr2d, Armcx1, Sertad3, Klhdc7a, Il18bp,
Psmg2, Ube2g2, Adprs, Ghrl, Pfdn6, H2AW, Nnmt, Slfn3, Tlr8, Slc23a2, Zswim7, Coro7, Gin1, Cxcl9, Pdpk1, Hdip1, Ang, Rpf2, Eif2s1, Bpnt1, Sall1, Slc25a13, Ibtk, Tmem9, Siae,
Dnajc2, Nrg1, Acly, Kctd15, Sh2d4a, Smim26, Mcrip2, Enc1, Micu3, Stt3b, Cmtm6, Ctdspl, Slc25a32, Smarcad1, Tgoln2, Arfip1, Creld2, Adpgk, Bccip, L2hgdh, Oaz2, C7h19orf25, Nudt4, Camsap3, Slfn2,
Ssh2, Krt18, Id1, Ldlr, Slc22a7, Ptprs, Drgx, Spin4, LOC102549726, Utp4, Irs3, Aldh5a1, Myo5b, Rad51b, Pcmtd2, Mrps18b, Fgfr1op2, Dhdds, Dlgap5, Slc3a2, Prkci, Oaf, Dnajb12, Sds, Gprc5c,
Noc2l, Eci1, Agl, Lpin2, Rfc3, Myo1b, Cdk1, Nqo2, Tmem164, Mbnl2, Tp53rkb, Heatr1, Tbc1d14, Ugp2, Vmp1, Fam89a, Slc35a4, Cyp2j10, Dhrs3, Atrx, Snapc4, Trim65, Ablim1, Tmem144, Ttc1,
Mcts2, Med12, Cyb5b, Mtap, Tut7, Rfx7, Sarnp, Hfe, Sft2d2, Tmem17, Clcn5, Exosc4, Tnfaip8l1, Bub1, Rbm17, Sult1c3, Ablim3, Erbb3, Trmt1, C7h8orf33, C1h11orf24, Sec63, Tmem161b, Zbtb21, Tmem185b,
Slc34a2, Ccdc59, Ccdc86, Igfals, Carhsp1, Akr7a3, Aurka, Mettl2a, Nxt1, Thumpd3, Dzip1, Alas1, Gnmt, Nop58, Sorl1, Kank2, Stk10, Cd38, Copg1, Kcmf1, Tmcc3, Cd47, Pltp, Wtap, Fsaf1,
Vps41, Znhit6, Lancl1, Slc1a4, Polr3e, Coa4, G3bp1, Atf4, Nxt2, Mylip, Zfp655, Slc31a1, Uba7, Dst, Scd, Mtg1, Cd82, Helz2, Gsto1, Sc5d, Ttyh3, Senp7, Pfdn2, Slc17a3, Atf5,
Vps37b, Tspan8, Shisa3, Zcrb1, Cdca8, Riok2, FAM149B, Pop7, Riok3, Jam2, Ctu2, Pdrg1, Pet100, Crebl2, Ifih1, Tbc1d31, Slc7a2, Lrp5, Nr2c1, Krr1, Adsl, Parp9, Utp14a, Pip4k2b, Elapor1,
Pspc1, Ccl6, Crls1, Llph, Pim3, Slc25a29, Birc5, Cks2, Fads2, Serpinb9, Hsd17b13, Tatdn2, Irgm2, LOC100912151, Asph, Nat9, Crybg2, Cdca3, Serpinf2, Slc35a3, Dnajc9, Hgh1, Rnpep, Lgals3bp, Accs,
Epb41l1, Tmed3, Nprl2, Anapc16, Ngdn, Tmem147, Mesd, Maob, Tfdp2, Abcd1, Pnck, Mars1, Hdgf, Usp8, Mtdh, Fdft1, Cpt1a, Ndst1, Nacc2, Eif3g, Rrp1, Polr1b, Nupr1, Fam53a, Msn,
Il1b, Rfx5, Mrpl47, Tubb2a, Pold3, Nol8, Gucy2c, Sars1, Heg1, Fem1c, Golga5, Rsph9, Cct8, Tmem116, Tyw1, Yrdc, Trit1, Mrm3, Dhfr, Gsap, Spc25, Pmvk, Tsc1, Npffr2, Parp4,
Aig1, Filip1l, Nol9, Rora, Aox1, Ctps1, Clcn3, Snx10, Exosc1, Tubb6, Polr1d, Eif6, Chka, Gas5, Nop53, Dtwd1, Txnl4b, Emp1, Cyp2c22, Lasp1, Kat2a, Apol9a, Stat5a, Sh3yl1, Nap1l1,
Clpp, Brk1, Coa5, Arfrp1, Parp14, C18h5orf63, Mgam, Rnd3, Dck, Trmt10c, Dab2ip, Atrn, Mettl3, Ankrd46, Mybbp1a, Sass6, Cpt2, Steap3, KIS2, Cd53, Usp36, Foxp1, Ccl9, Pcp4l1, Fcgr3a,
Akr1c3, Tmed5, Abcb6, Gtpbp2, Tkt, Slc13a4, Nisch, Fxyd6, Bysl, Prcd, Smc2, Pklr, Ak6, Prkcb, Ruvbl2, Lyrm1, Serinc5, Coq7, Tma16, Nudt9, Wdr3, Sapcd2, TRIM30E-PS1, Flii, Lzts3,
Gtf2e1, Snrpd3, Tsr1, Calr, Papss1, Slc29a3, Pabpc1l2a, Tspan13, Mknk2, Cd1d1, Rbm18, Nop9, Sesn1, Fhit, Mrps34, Fgf21, Alg1, Chmp4c, Ca3, Cyp51, Osgin2, Atad3a, Pttg1, Hnrnpu, Arrdc3,
Siva1, Adar, Ccnb2, Tnrc6b, Nucb2, Zfp142, Slc9a6, Ifrd1, Fxr1, Slc35d2, Thnsl1, Rtp4, Tuba4a, Ube2n, Spata13, Dgkz, Hccs, Ppp1r13b, Acbd6, Rrp15, Timcc, Pdcd4, Naa15, Spsb4, Trak1,
Ypel3, Pex11g, Eif2b3, Ufl1, Pgm1, Gdf11, Idi1, Jagn1, Slc6a13, Emc6, Rbm8a, Pstk, Espl1, LOC102555635, Rhof, Tcea1l1, Abcg2, Gga1, Fstl1, Letmd1, Reps1, Aff1, Ppp1r14a, Rad17, Sh3bgrl3,
Gzma, Cxxc1, Slc25a38, Slc20a1, Srgap2, Nmd3, Rbms1, Dram1, LOC100912449, Arsa, C8h15orf61, Nup58, Pdxdc1, Usp9x, C13h1orf115, Nudt3, Ppp1r3b, Srrm2, Csnk2a1, Gnl2, Tmem42, Trrap, Ctc1, Qtrt1, Tmem43,
Lepr, Timm8a1, Gmps, Saxo6, Dio1, Srfbp1, Rassf1, Serf1, Pmm1, Dcn, Mpg, Pamr1, Med21, Lrrfip1, Rab30, Psat1, Pus3, Rab8b, Sub1, Stard5, Mrps30, LOC102549203, Unc5cl, Zbtb35, Plekha1,
Loxl2, Ctse, Gtf2f1, Gtpbp3, Utp20, LOC290071, Pias1, Csgalnact2, Slc50a1, Ehbp1, Plscr1, Rbm48, Abcg1, Tsen2, Mrps2, Riox2, Atad2, Afg2b, Lysmd2, Ralgapa1, Csgalnact1, Slc22a8, Adrm1, Lto1, Shc4,
Ulk1, Dars2, Crnkl1, Flad1, Fam120b, Hykk, Aurkb, Axl, Pclaf, Gnl3, Prkaca, Oxr1, Trib3, Osgin1, Cebpg, Retreg1, Hsd17b10, Large1, Fam174c, Avpr1a, Cops2, Ldaf1, Aldh4a1, Mad2l1, Ipo7,
Usf3, Tbrg4, Tmpo, Kif16b, Cirbp, Ube2j1, Tcp11l2, Aif1, Hyls1, Afmid, Farsb, Tacc3, Tcf19, Sack1d, Shmt2, Plxnb2, Mblac1, Plxna2, Pex19, Rrs1, Sptbn2, Cnpl, Glcci1, Cd74, Polr1f,
Cyp39a1, Nfu1, Eprs1, Fez2, Lgmn, Thrsp, Fmo5, Fam216a, Mvd, Nt5e, Tafa1, Unc119b, Rhbdd1, Ube3a, Ehhadh, Zfp664, Minpp1, Faxdc2, Scarb1, Trim36, Bag5, Rprm, Pold4, Ddx27, Mtus1,
Lrat, Ets2, Alg10, Cav2, Slc7a1, LOC100909491, LOC102546572, Ppp3ca, Cfap20, Smim20, Ago1, Asl, Xkr8, Lrrc40, Shcbp1, Zfp800, Ei24, Cklf, Baiap2l1, Rab27a, Pdia3, Pank3, Zfp518a, Ccser2, Actn4,
Grb10, Gclm, Arhgap24, Pdcd2, St13, Dnajc12, Klhl24, Pdk2, Vegfb, Zfp395, Cdkn2aip, Cops7a, Fam204a, Jup, LOC100912041, Yars1, Dpm1, Ttc3, Ppil4, Spry1, Rb1, Agpat3, Mlxipl, Fabp4, Chic2,
Sppl2a, Tusc3, Adh4, Trim27, Rab21, Trmt2a, Plekhf1, Psma7, Atp6v1a, Polg2, Orc4, Abi3bp, Odf2l, Borcs7, Arl6, Dcaf8, Ncdn, Zbtb18, Gpt, Phb2, MOBQ2, Ifi44l, Rrp1b, Alkbh7, Akap7,
Fmo2, Phtf2, Pla2g12a, RGD1564480, Tom1l2, Pla2g4a, Arhgef19, Lilra5, Scarb2, Ddhd1, Tgif1, Chchd6, Dhx58, Eef1akmt2, Plpp6, Rab6a, Sephs2, Trim59, Tk1, Rab5b, Rdh11, Babam2, Erp44, Rnf146, Sltm,
Fbxl5, Slmap, Adgrv1, LOC102554481, Pigy, Eeig1, Ddc, Kdelr3, Sugp2, Cstf1, Prkaa1, Pdia4, Gas6, LOC102552343, Mrpl24, Reep3, Det1, Btbd6, Plekhb2, RT1-M3-1, Hacl1, Ccdc80, Edem1, Znrf2, Nrep,
Ccnd1, Dbi, Calml4, Inip, Nherf1, Atl2, Mllt10, Nol12, Tmem140, Crcp, Nrbp2, Tat, Adamts9, Rnf128, Sfxn1, Gmfb, Usp28, Fasn, Slco2b1, Cd68, Cdc37l1, Atp6ap2, Pip4p2, Nostrin, Eid2,
Hpgds, Rad23a, Utp3, Sec24b, Atf3, Tmem192, Ltv1, Lonp2, Me1, Efna1, Hck, Epc2, Ginm1, Spg21, Fdps, Cipc, Ddx56, Cenpf, Spring1, Rnf25, Pea15, Bag3, Foxn2, Gramd2b, Gosr2,
Cdk2ap2, Rassf8, Tbc1d9, Tsfm, Mast4, Nedd4l, Lpcat3, Igfbp1, Xdh, Cenpw, Selenow, ZFP740, Polr1c, Trmt61a, Smtn, Epc1, Timm17a, Zfyve21, Gna12, Znrd2, Rybp, Tmem82, LOC100912093, Amz2, Unc93b1,
TMEM170, Cyb5r3, Rasl10a, Bnip3, Ghitm, U2af1, Marcks, Zfp385a, Gmcl1, Riox1, Txndc11, Sdad1, Lmbr1, Dtx4, Timm21, Hltf, Fggy, Rangrf, Cask, Tlcd3a, Klf6, Blcap, Hmgn2, Pa2g4, Zpr1,
Coro1c, Bcl6b, Ly6e, Hebp1, Itpk1, Bdh1, Pdf, Btg2, Hadhb, Rarres1, Alad, Arrdc2, Edc3, Sclt1, GM20498, Slc5a3, Slc19a2, Cxcl12, Pdia6, Cenpl, Pld4, Snapc5, Anks4b, Amn1, Depdc7,
Phlda3, Acvr1c, Bub1b, Veph1, Aqp1, Psmc6, Prune2, Mcpt1, Smtnl2, Atf6, Fam149a, Smn1, Nln, Arhgap26, Bfar, Mrpl57, R3hdm2, Tor1aip2, Katna1, Otud6b, Rnase4, Parva, Trmt112, Metap1d, Wdr75,
Thrb, Ifi44, Nceh1, Snrpf, Ttc13, Sdhaf3, Lss, Ptprf, Gpam, Taf4b, Afg2a, Aen, Dipk2a, Aldh1b1, Rad51c, Ackr4, Iqgap1, Csrp1, Ppfibp2, Coq10b, Cgn, Slc38a2, Polr3a, Nifk, Cobl,
Pxdn, Ankrd24, Mmgt1, RPS4L, Rcbtb1, C8a, Pcgf1, Opn3, Wsb1, Ssbp1, Ccar1, Mafg, Sectm1b, Ptgs1, Mbnl3, Irf1, Rpn1, Tacc2, Uros, Dag1, Pbk, Psmb9, Klf2, Rin2, Tceanc2,
Hspb6, Pus1, Ldhd, Zyg11b, Dpp8, Rnf141, Gstt1, Abtb1, LOC100910973, Abca1, COX20B, C4bpa, Nectin1, C1qa, C2cd2, Dcun1d2, Nadk, C1galt1, Fut4, Bola3, Pdgfrb, LOC102554026, Taf1b, C8h11orf52, Racgap1,
Atoh8, Tnfsf13, Nck1, Ackr3, Evi5, B4galnt1, TCPM1, B3gat3, Serbp1, Wdr89, Pgp, Plekha8, Tm2d1, Wasl, Aatf, Arhgap11a, Isyna1, Gpr137b, Lrig1, Gab1, Clk1, Etf1, Lin7a, Pcgf5, Pts,
Mx1, Apol7a, Tgm2, Nectin2, Baz1a, Rpl26l1, Arrdc4, P2rx7, Inhbc, GM50478, Sox4, Sys1, Gde1, Bloc1s2, Ppid, Dhcr7, Mkks, Ccdc137, Ube2k, Nfe2, Mettl16, Tmem250, Ugt2b34, Tnfrsf11b, Mat2a,
Smpd3, Cdadc1, Tent5a, Elovl6, Cdkn2c, LOC100911033, Agrn, Sik3, Pygl, Cpq, Tmem209, Trim5, Zfp612, Lims2, Arrb2, Mapk9, Utp15, Sh3gl3, Dlst, Sod3, Polr3d, Fabp7, Gbe1, Tpcn1, Dmgdh,
Dot1l, Gckr, Ankrd33b, Abhd6, Tm4sf4, Fdx2, Gimap4, Ppp3cc, Dscc1, Zfas1, Dtd1, Tie1, Gng2, Imp3, Gars1, TRIM34B, Zfp622, Rnmt, Tnfrsf21, C10h17orf58, Slc25a10, Timm10b, Setd4, Ebna1bp2, Dpy19l4,
Nop16, Dnaja3, Cnot11, Svil, Nob1, Bmf, Fam98b-ps1, Exo5, Dpy19l1, Chac2, Pxylp1, Rrp12, Mfhas1, Aptx, Taf1d, Itgb1bp1, Fbp1, Fbxo33, Aktip, Gbp7, Dlg3, N4bp2l1, Lyrm2, Arl6ip4, Sugp1,
E2f2, Slc25a1, Eef1d, Aass, Retreg2, C1h19orf48, Arpc1b, Rapgef4, Slc6a4, Calcrl, Eif1-ps3, Ntmt1, Pwp2, Fga, Uqcc4, Shisa5, Nol7, Mrps35, Ift74, Cdc34, Mcm10, Bop1, Rif1, Fbxo30, Sfpq,
Abcc8, Agmo, Pals2, Jpt2, Gucy1b1, Pnkd, Camk2d, Nr1i2, Zc3h8, Ttc28, Rbp7, Suox, H6pd, Pvr, C10h5orf15, Pes1, Ring1, Tspyl4, Cdkn2d, Rnf213, Dnajc21, Slc67a2, Tefm, Slc6a6, Wipf1,
Slc16a6, Slc25a17, Scnm1, Slc22a23, Tubb5, Sez6, Chd7, PRSS43, Clec4f, St6gal1, Parl, Cdk12, Scly, Acsl1, Nelfcd, Gas2, Enpp1, Dhx40, Dab2, Tmem86a, Orc5, Pcsk6, LOC100909675, Vim, Thoc6,
Kti12, Ulk2, Coa7, Lrp2, Zfp618, Gart, Prelid3b, Cinp, Zfp467, Pinx1, Phtf1, Onecut2, Haus4, Arhgef28, Fcer1g, Tp53inp1, Irf6, Dipk1c, Pycard, Cd37, Vbp1, Erp29, Whr1, Acot2, Impdh2,
Acp3, Vma12, Surf6, Hars2, Abitram, Igll2, Map3k20, Snrpd1, Ermard, Pcnx1, Sdsl, Myc, Tsc22d3, Guk1, Rpl7, Acvr1, Pilra, Abca8a, Tfrc, Slx1b, Tyw2, Pex16, Acot12, Inhba, Tbc1d15,
Acaca, Eapp, Selenos, Ddit3, LOC102547700, Tmem127, Cdpf1, Fndc4, Leprot, Tmem234, Rfc4, Nans, Tcea3, Cdk14, MCHM2, Smyd2, Tcirg1, Crb3, Ext1, Hnrnpd, Tmem141, Nmrk1, Zfp639, Elovl5, Ankrd44,
Acsl3, Pcyt2, Slc4a4, Chd1, Rfc1, Etfrf1, Abcg8, Iars1, EIF3J1, Spc24, Zfp688, Dph6, Nudt6, Bri3bp, Ogt, Hycc2, Lyrm9, Zftraf1, Fzr1, Scrn3, Ndufaf3, Tpm3, BCL2A1A, B3galt6, Cebpz,
Get4, Prkra, Dhtkd1, Kifc1, Pls3, Ctsc, Btg3, Canx, Zfp874b, Vangl1, Lmnb1, LOC100912991, Polr1e, LOC134484068, Apaf1, Dars1, Rnf39, Zfp207, Akr1c14, Uspl1, Med7, Abhd10, Gsdmd, Agxt, Eml4,
Nolc1, Odc1, Mphosph10, Appl1, Cct6a, Tmco6, Peli1, Fgl2, Cc2d2a, Idh1, Ppp2ca, Eif4e3, Gtf2h1, Ddx31, Slc41a3, Hdac6, Stx2, Arhgef10l, Kmt2a, B2m, Apex1, Rrp8, Lcmt1, Psmb8, Mpv17l2,
Cxcl14, Iqsec1, C8h11orf71, Ube2v2, Phlpp1, LOC100911534, Gulo, Dmtn, Arv1, Tbpl1, Rnf151, Mettl14, Pex5, Tmem120a, Kif22, Angptl3, Mapk1ip1l, Ptpn21, Cyp1a2, Ppp1r21, Ube2l6, Arsb, Amfr, Trnau1ap, Brix1,
Sfxn5, Dkc1, Slfn5, Nup54, Amy1, Casp3, Serpinh1, Apip, Mknk1, Ccdc25, Spart, Sap30bp, Fbxo22, Extl1, Chmp1b, Fundc2, Pcid2, Rab24, Nif3l1, Dph3, Vhl, Smim8, Snupn, Utp18, Dus4l,
Cd4, Lima1, Mt2, Gtpbp10, Itgb2, Ap1s2, Eef1e1, Dgcr6, Mgp, Borcs8, Cd99l2, Daglb, Anxa3, RT1-N3, Il17ra, Tppp, Nr2c2ap, Cdc25b, Xylt2, Ptges2, Cyp2f4, Exosc7, Depdc1, Aco2, Pprc1,
Zbtb34, Prc1, Igfbp2, Meox2, Aqp8, Tdo2, Kiaa0040, Zfp180, Pkdcc, LOC102555400, Fgf1, Tbc1d23, Tlr4, Crip1, Lyrm7, Tm9sf3, Il1r1, Slc29a1, Ggcx, Nufip1, Stk16, Nopchap1, Srebf2, Cgref1, Yipf1,
Cgnl1, Cdkn1a, Aamdc, Hamp, Por, Abt1, Grb7, Spsb1, Rtf1, Tsc22d2, Ccnf, Faap20, Ube2c, Timm9, Ska1, Tmem97, Hdc, Sbds, Ssu72, Naa20, Zgpat, Ttc27, Trdmt1, Hexim1, Fmo3,
Higd1a, Pno1, Serpina6, Orc3, Cdh17, Nod1, Nusap1, Pak1ip1, Hmmr, Foxa1, Dpys, Irf7, Tiparp, Lrp1, Ephx1, Mest, Tubg1, Fads1, Psd4, Riok1, Ripk1, Pira2, Med6, Kif20a, Dcaf7,
Itsn1, Tspan6, Pfdn4, Mdn1, Rnaseh2c, Samd9l2, Mrpl51, Cyyr1, Apela, Noc4l, Ccm2, Ctdsp2, Neurl3, Ddb2, Eif3a, Pcnp, Tkfc, Xpot, Rtn4rl1, Sh3bgrl, Rabep1, Dph5, Pde3b, Nsa2, Bud23,
Harbi1, Rhobtb1, Tyrobp, Cnot6, Mims2, Plvap, Cdyl2, Rab40b, Ttk, Crip2, Ddx49, Fyb1, Epsti1, Bambi, Asb13, Rac2, Slc45a3, Atg9a, Tfec, Mcl1, Adam10, Itfg2, Tnfsf12, Corin, Heca,
Kif20b, Ano6, Msmo1, Fbxo46, Atp11a, Kdm6b, Trub1, Rpa1, Scfd1, Slc7a7, Adgre1, Hook3, Esf1, Rpp38, Erh, Hsd17b2, Nfat5, Ssr3, LOC100911030, Clcn6, Atp1b1, Tmem41a, Sdr39u1, Rabggtb, Mpeg1,
Alkbh1, Parp12, Bbs4, Chchd5, Bend3, Dpagt1, Prxl2a, Hacd2, Rell1, Kcnh1, Adam17, Gck, Ppox, Napsa, Polr2m, Tnfaip6, Mpzl2, Rnf125, Sowahb, RT1-Da, Slc39a8, Dpysl2, Eif4ebp1, Abhd13, Pgrmc2,
Ttc32, Ppih, Nt5c3b, Qsox2, Mrpl17, Slc28a2, Lman2l, Slc10a2, Nop2, Ccng2, Mat1a, Pgam5, Tmem53, Cggbp1, Arhgdia, Mtmr4, Ell2, Polr1g, Rbm34, Sgpl1, Rcan2, Ctnnal1, Rnasel, Txndc5, Acadm,
Cd5l, Cyp4f6, Ppargc1b, Arf3, Top2a, Aars1, Mapkapk2, Ppp1r27, Prex1, Myo1d, Vcl, Mab21l3, C1rl, Taf11l1, Tomm20, Zfp524, Vps37a, Asf1a, Aimp1, Hectd2, Ankrd49, Rig1, Dgkd, Smc4, Itgal,
Pabpc4, C17h7orf25, Eif2s2, Metrnl, Actn1, Ftsj3, Ino80c, C10h16orf90, Dapk2, Ppp1r15a, Trmt6, Timm10, Birc2, Khnyn, Rab5a, Enpp3, Vma22, Cadps2, Dock10, Lta4h, Dmac2l, Spon2, Kat14, Tnfrsf12a, Mplkip,
Rnaseh2a, Gucy1b2, Lpar6, Ect2, Mbtd1, Skap2, Unc5b, Nt5m, Kank1, Ccdc28a, Usp46, Smad5, Castor2, Stau2, Atg12, Flna, Gramd4, Nfatc2, Nphp1, Dcun1d5, Nuf2, Mgat4b, Ppan, Ufd1, Gar1,
Hnrnpdl, Arl4a, LOC102552369, Atxn7l1, Usp24, C1h19orf12, S100pbp, C2h5orf22, Maged1, Poglut1, Uri1, Psph, Ube2b, Onecut1, Tomt, Ms4a6a, Mthfd1l, Gpatch4, Thg1l, Dhx30, Pde4b, Tmem37, Mki67, Evl, Rab38,
Tmem11, Rsrp1, Arl14ep, Abtb3, Cldn25, Abcc6, Hyou1, Jmjd6, Tm2d3, Ndufaf4, Fdxr, Arap1, Adipor2, Slc15a3, Thap7, Rnf121, Rnps1, C1qbp, Lsm12, Lgalsl, Tut1, Cetn2, Prxl2c, Clca2, Rbpms,
Bzw2, Foxred1, Csad, Slc25a23, Csf1r, Laptm5, Shroom3, Grem2, Cyp4a1, Tnrc6a, Dnajc5, Dbt, Zcchc3, Lrp3, Ccdc68, Klf3, Utp25, Slc25a33, Hivep1, Arhgap35, RT1-S3, Coro1a, Prmt5, Tfpt, Mafk,
Trappc6b, Ociad2, Cyp4v3, Evi2b, Il13ra2, Lamtor3, Efna5, Dnph1, Eif3k, Phgdh, Rrm1, Ppp2r2d, Rhpn2, Ca2, Fibin, Cilk1, Siah1, Ppm1k, Pcgf6, Fam222a, C11h21orf91, Ptgr1, Nsun5, Rft1, Eif1a,
Kif11, Kif21a, Ttc7a, Abhd5, Plekhb1, Dcaf13, Nrf1, Fkbp5, Btaf1, Spin2b, Ptprc, Oas1a, Smad9, Magohb, Cyp4a3, Actr2-ps1, Tram1, Gpcpd1, Adnp, B3gnt2, Cdk20, Pcyox1, Abcb9, Arl6ip1, LOC102556004,
Ube2d3, Bcar3, Cyp17a1, Atp23, Rgp1, Casp1, Mdm4, Pkp2, Irf9, Nadk2, Cyp2j3, Wdr43, Abraxas2, Heatr3, Cdc20, Ppm1h, Hnrnpa1, Ube3al1, Uggt1, Snd1, Gpsm2, Gmpr2, Nucleolin, Mettl13, Adam6,
Fam8a1, Cacna1d, Cpne3, Zfp420, Spata2L, Hddc3, Mtmr3, Ctsl, Zranb2, Pcbp2, LOC100913005, Nek6, Slc46a3, Cdc50b, Iqcc, Ddx18, Prpf38a, Tafa4, Igtp, St8sia1, Abcb1a, Urb1, Zfp598, Umps, Mtpap,
Grwd1, Ube2j2, Litaf, Tsku, Magt1, Hsp90b1, Daam1, Gsto2, Rrp9, Dnajc30, Cyp26b1, Otud7b, Plk1, Nle1, Fbxo15, GM4961, U2af1l4, Aadac, Dimt1, Hnrnpm, Lrp6, Zfp593, Nthl1, Cd8a, Nat8,
Pcnx4, Wdr12, Ngrn, Zfyve1, Pcsk9, Rdh14, Txlng, Wdr74, Kdm8, Tmem123, Nip7, Sash1, Mvk, Utp11, Hes6, P2ry1, Ccdc97, Senp6, LOC100911553, Lyst, LOC100366216, Psmg4, H2az1, Flvcr2, Sult2b1,
Sun2, Rpp40, Slc30a1, Ptrh2, Lix1l, Ptgis, Yipf2, Acot3, Ccnb1, Rnf138, Praf2, Gsr, Czib, Dynll2, Ifi35, Ly86, Tmem230, Sqstm1, Rab7a, Sgcb, Ugdh, Pbdc1, Ccna2, Ifit1, Atp1a1,
Ddx21, Exosc5, Itgae, LOC501038, Tent4a, Unc119, Nfib, Lcp2, Mef2c, Prox1, Reps2, Nsdhl, Ltbp4, Phldb2, LOC102550246, Eif4ebp3, Rab11fip5, Lenep, Gins4, Dynlt3, Sdf2l1, Gtpbp4, Osbpl11, Grtp1, Abca3,
Hey1, Slc17a2, C3h9orf78, Lcp1, Rogdi, Asns, Eif1ad, Fgr, Pptc7, Cryl1, Gls, Trim2, Hnrnpf, Add3, Hmgcs1, Rars1, Lgr4, Capg, Pdzph1, Herc3, Clec14a, Slc22a5, Dapk1, Ahcy, Frmd8,
Rtn4rl2, Tubb4b, Atp2b2, Cenpk, Dnajc7, Akr1b7, Ercc5, Fbxl20, GM14744, Cux1, Dnmbp, Rgs3, Mboat1, Lzic, Mid1ip1, Gbp2, Coq8a, IRGM1, Rnf19a, Lsr, Znrf1, Rrp7a, Ift57, Limk2, Atg16l1,
Synpo, Hnrnpa2b1, Rgs5, Poteml2, Gclc, Them4, Kng2, Dennd2d, Klf13, Nop56, Dmpk, MOBQ4, Tmem263, Dnaaf9, Wdtc1, Zfyve26, Pcdh20, Shq1, Topbp1, LOC684841, Tasp1, Fam151b, Knstrn, Ccdc134, Xpnpep2,
Tsc22d1, Nol6
